IL2
Organism: Homo sapiens
Source: CytoSig, expression response to cytokine treatment

Most responsive genes, best first:
1. Up: EGR1, PIM1, IER3, LRP8, MAFF, RAB11FIP1, DUSP5, IER2, PLPP1, RGS16, BYSL, MIIP, BCL2L1, RRAS2, SLC1A5, MMD, PTGER2, PHLDA1, HEG1, SCD, CDK6, CBFB, HBEGF, AHR, SEH1L, PFKFB3, RRS1, PTGS2, ADAM19, MRTO4, WDR43, MTHFD2, DDX21, HILPDA, CHSY1, MAK16, TGFBR1, YRDC, DDIT4, PAICS, FOSL1, HIC1, ZNF282, TRIB3, CHAC1, ELOVL6, ALDH1B1, KNOP1, NOP16, NETO2, RRP15, CD3EAP, EIF1, PA2G4, TOMM40, NAMPT, SLC35F2, IKZF4, KAT2B, STK17B, ARNTL2, GRK6, SLC39A14, METTL1, RGS19, TRIP13, WDHD1, POLR3G, GRPEL1, CMAHP, RCL1, AP3M2, PDCD11, ENO1, ELK1, RRP7A, PNO1, NOLC1, DHCR24, PLEKHB2, EBP, PFDN2, IVNS1ABP, SPATS2L, JUNB, SUV39H2, LAPTM4B, SRM, GTPBP4, ACTN1, TSR1, ULBP2, SACS, IFRD2, POLR3D, MAT2A, HK1, TUBA4A, CHST11, NOL6, HNRNPAB, RAC2, ARL4C, EIF4G1, IFNGR2, ITGB2, TAF4B, SFXN1, SPRED2, ALAS1, UAP1L1, TRADD, LARP4, PSMD14, PIGA, SQLE, SDC4, GADD45G, YES1, PIM2, PJA1, WSB2, THUMPD2, GEMIN4, TSTA3, PDE4A, CHD1L, TNFRSF12A, PYCR1, GPI, TUBB4B, MANF, CHEK2, DPH2, CDK2, SRF, VAMP4, EGR2, CALU, MRPL17, VEGFA, DPP4, GART, CLIC1, PPRC1, ERO1A, RALB, DCAF4, NUDT15, UTP14A, SRPRB, CPPED1, PFN1, DCTPP1, CENPN, ACAA2, HSPA5, KDELR2, NXT1, HK2, CLDND1, MCM4, EIF5B, UBE2M, BCCIP, NUCB1, TPM4, CDK4, RABGGTB, CDCA4, ORMDL2, KLF6, FKBP1B, CDKN1A, LYRM1, TPI1, EGLN1, NDUFAF4, XBP1, TXN, SOCS3, CASP7, WDYHV1, SOS1, JUND, STX1A, RPL39L, DNAJC12, GTF2E2, PRNP, IPO7, PSMG1, PHTF2, FHL1, LY6E, PPID, WDR12, RASA2, DGKH, ETF1, NOP10, BPGM, VDAC1, WDR3, C11orf24, SMAGP, PARVB, ATIC, GFPT1, HPCAL1, SLC50A1, EGR3, MCM6, PDCD5, MIOS, NOL3, DNAJC9, MRPL3, AGPAT2, UBE2S, ZNF473, APOO, ZYX, ARL4A, TWSG1, RAN, CACNB3, PANX1, SDF4, HSPH1, NDUFV2, ARF6, ENO2, NOP14, GMNN, ABCE1, CCT2, SUSD6, POLR1B, HLF, P4HB, PEA15, UBE2N, STAT1, LRPPRC, COA7, MRPL4, SLC25A32, HUWE1, PGAP1, WDR4, ACTR5, CHKA, WDR77, UGP2, GNE, DEGS1, HSPB1, C12orf29, PTTG1, GPR157, HEMK1, TMEM214, PKM, C1QBP, CCT6A, PRDX4, SLC16A1, ACTN4, RPN1, PMM2, PRKX, MRPS17, MAP2K1, BRPF1, UBE2G2, PIBF1, CDK2AP2, MFHAS1, UBE2W, AFAP1, ZFYVE21, PLXNA1, TUBG1, LDHA, CEP170B, STX6, CCT5, IGFBP3, MYBBP1A, TRIP10, CCNE2, BRIX1, PSMD12, SEC16A, PSMB6, GGCT, MORC2, EIF5A2, RUVBL1, GNB2, IFITM3, TFAM, E2F4, KIF13B, SKP2, SNRPD1, UAP1, TEX2, SLC25A37, IDH2, SDAD1, ZMPSTE24, NUFIP1, EIF3B, CSF1, MAFG, PTPN9, AEN, AGK, GINS3, IPO5, GFM1, RFWD3, SLC20A1, USP12, SPCS3, MSMO1, SH2B3, BARD1, SLC19A2, FTSJ1, SAMHD1, USB1, CYCS, MTDH, FPGS, ARPC1B, PDE12, AUNIP, LAP3, FXN, NAT10, SLC35E1, SERBP1, SIAH2, TUBGCP4, ACLY, ESYT1, UCHL3, CSK, THOC6, KCTD5, DCUN1D4, WFS1
2. Down: RGS2, CDKN1B, KLHL24, CLK4, IRS2, CHST12, NR1D2, TCF7, CTSO, SLC25A46, SMIM14, SOX4, MBTD1, RORA, DCAF8, IFNAR2, APOLD1, PBXIP1, BAZ2B, BTN3A2, YPEL1, SLC1A4, SNRK, CCDC28A, RGL1, PDPR, TNFAIP3, VEZF1, PARP8, PIK3R3, ZFYVE26, C2orf68, CTDSP2, FOXO3, WIPI2, NR3C1, FAM102A, EXOC1, SLC35A5, SLC12A6, TNRC6B, EPM2AIP1, ZFP36L2, ZBTB18, CRNKL1, TFDP2, PNMA1, METTL7A, ZNF322, ZSCAN16, SERPINI1, PAN2, RBM5, TSC1, TMEM80, BTN3A1, AP5M1, DDX17, UBXN7, HSD17B11, ANKRA2, PHF21A, BRD8, CRBN, EP300, STK38L, ZNF451, C2CD5, HSPBAP1, NKTR, PCMTD2, CD47, ZNF211, VAMP1, MPP5, RB1CC1, IFFO1, CENPC, VPS4B, ADI1, DENND4A, PREPL, DNAJB4, CEP68, RNF146, RAB9A, MFSD11, UBL3, TRIM68, ASF1A, LITAF, HEXA, NEU1, UBE4B, FYN, ATXN3, CHPT1, ADD3, HDAC5, ZNF266, ZC2HC1A, KAT6B, SMAD4, TRIM23, AKAP13, GOLGA1, PKIA, MEGF9, NSF, LRRC8D, KANSL1L, SERINC1, XPC, YPEL5, TRMO, RFX5, PNISR, HBP1, AP5S1, IFIT2, GDE1, TSPYL4, ZNF767P, MIA3, PTTG1IP, ARMCX3, ANKRD49, GOLGB1, BRD3, DUSP10, TMX4, ZNF277, RBL2, BBS10, SNX2, PCYOX1, TOP2B, TAF1B, STAM, MBNL2, PIK3R1, KIAA0355, ZNF184, RBM4B, WBP1L